Gene list: Microglia Maturation Adult-Born Neurons GSE106857 1
Species: Mus musculus
Database: Enrichr library RNAseq Automatic GEO Signatures Mouse
Study: GSE106857
Set type: genes differentially expressed between conditions of a GEO RNA-seq study

Up-regulated or higher (250):
Tshz1, GM43796, Ccna2, Zfp280b, Eid1, Ppp3r1, Duxbl1, Nell1, Sorbs1, Cdo1, Depdc5, Rell1, Pid1, Slc30a1, Ptk2b, Bhmt, Sema3c, S100a10, Tyro3, Gpm6a, Arhgef10l, Cacna2d3, Gnai1, Rnf26, Gm21981,
Map1lc3a, Myo16, Gpr179, Camk4, Kif26b, Cox5b-ps, Pim1, Zbtb16, Far2, Tfrc, Kcnn2, Lrrc17, Ogfrl1, Cmip, Ifi27l2a, Spin1, Megf9, Erc2, Dlx2, Insyn1, Insig1, Grid2, H3f3b, Icam2, Ak5,
Reep1, Kcnj4, Dpp10, Eipr1, Slc20a1, Mef2c, F930015N05Rik, Frat2, Hs3st5, Acan, Cpne4, Tasp1, Nlgn2, Atp1a1, Fbxw11, Htr6, Hmgcs1, Sybu, Gm10273, Jakmip2, Prpf19, Oxct1, Tox, Brinp2, Dhcr24,
Elavl2, Mcu, Gopc, Mrfap1, Znrf3, Lrrc73, Cenpa, Nsf, Sobp, Bpnt2, Cox11, Plppr5, Wsb2, GM11518, Tshz2, Nkg7, Syt16, Gabrb3, Hbs1l, Brinp1, Gm14387, Meis2, Ppp3ca, Sqle, Lamb1,
Ccl28, Nsg1, Fam171b, Wasf1, Nell2, Gda, Calm3, Gabra5, Fbl-ps2, Etv1, Clec3b, D430019H16Rik, Sh3gl2, Irf2bpl, 4930426L09Rik, Tuba1a, Gm11185, Nrn1, GM21967, Rhot1, Gm2810, Ext1, Snn, Fundc1, Sult4a1,
Srpk2, Mllt11, Gap43, Hivep2, Arih1, Gm2606, Atp2a2, Mtcl3, Epha4, Tsen34, A930011G23Rik, Sik3, Igf2, Jph3, Fam20c, Dner, Sorcs3, Lrrtm3, Ust, Psmb5, Prkar2b, Grb2, Sdc4, Dlgap1, Ankrd33b,
Cd47, Tmem267, Cadps2, Spock1, Pcdhga5, Cplx2, Elmod1, Vegfa, Mapk4, Ifi27, Npepps, GM20503, Kitl, Raly, Tuba4a, Lrrtm1, Stim1, Sox2, Actg1, Fbll1, Chst11, Klhl30, Nptn, Adamts12, Higd1b,
Purb, Ntrk3, Cdh10, Rprml, Mark1, Ror2, Pum1, Gpcpd1, Mylk, Rps2-ps10, Trim9, Morf4l1, Tmem121b, Bcl11b, Cdh2, Fstl5, Tubb2a, Samtor, Gm2974, Nkain2, Tubb5, Moap1, Id2, Matr3, Scamp1,
Mapk1, Fdft1, Gng4, Usp46, Cxcl13, Tafa2, Cfap206, Pbx1, Dkkl1, Phactr3, Nudt3, Trnp1, Mki67, Slc17a7, Clmp, Adrm1, Nlgn1, Nmrk2, Gm14434, Nrgn, Bag5, Rprm, Hras, Sox1, Ywhaz,
Pcdhgb4, Ighg2c, Chn1, Pspc1, Ankrd49, Ppp1cc, Tubb3, Wwtr1, RP23-296K6.1, Srebf2, Actr3b, Fyn, Sema7a, Ccnb1, Dio2, 1810024B03Rik, Gm7389, Itpr1, Gm4735, Sfpq, Zc3h14, Pcdha9, Gsk3b, Bhlhe40, Runx1t1

Down-regulated or lower (250):
2610005L07Rik, Abca1, Abca9, Abcc3, Abcg1, Abi3, Adcy7, Adgre1, Adora3, Adrb2, Adrm1b, Aif1, Alox5ap, Ang, Arhgap4, Arhgap45, Dok1, B4galt3, Bcas1, Bmp2k, C1qa, C1qb, C1qc, C5ar2, Casp8,
Cckbr, Ccl6, Ccr5, Cd163, Cd22, Cd300c2, Cd33, Cd37, Cd53, Cd68, Cd84, Cd86, Cdk2ap1rt, Cebpa, Chd9, Clec4a3, Clec5a, Cmtm6, Cntrl, Crybb1, Csf1r, Csf2rb, Csf3r, Ctsd, Ctsh,
Ctss, Ctsz, Cx3cr1, Cysltr1, Cyth4, Dock2, Dock8, Ebi3, Ecscr, Entpd1, Epb41l2, Eps8l1, Eps8l2, Evi2a, F11r, F13a1, Fam177a, Fcer1g, Fcgr2b, Fcgr3, Fcrl2, Fermt3, Fes, Fgd2, Fli1,
Ftl1, Gal3st4, Git2, Gltp, Gm13341, Gm13772, Gm14308, Gm14416, Gm14760, Gm2026, Gm20605, Gm20691, Gm28035, Gm28455, Gm4540, Gm5898, Gm9385, Gm9843, GM9864, Gna15, Golm1, Gpr34, Havcr2, Hcls1, Heatr5a,
Hexa, Hexb, Hpgds, Hps1, Hs1bp3, I830077J02Rik, Ift54, Ighm, Il10ra, Il10rb, Il16, Inpp5d, Irf5, Itgam, Itgb5, Itpripl1, Jakmip3, Kcnj14, Kcnk6, Klk8, Kpna2-ps, Lag3, Lair1, Laptm5, Lenep,
Lgmn, Lpcat2, Lrch4, Lrrc3, Ltc4s, Lyl1, Lyz2, Maf, Mafb, Man2b1, Map3k14, Mcm4, Mdk, Mertk, Mfap1a, Mfng, Mlxipl, Mob3c, Mov10, Mpeg1, Mrc1, Ms4a6d, Ms4a7, Naip5, Ncf1,
Ncf2, Nckap1l, Neurl2, Nlrp1b, Noct, Npc2, Orc2, Otulinl, P2rx7, P2ry12, P2ry13, P3h3, Pagr1a, Parvg, Pgcka1, Pgk1-rs7, Pik3cg, Pik3r5, Plau, Pld4, Plekhb1, Prelp, Prmt2ip, Ptafr, Ptgs1,
Ptpn18, Ptpn6, Rab3gap1, Rab3il1, Rad9b, Rasal3, Rbbp9, Rela, Rgs10, Rnase4, Rpl27-ps3, Rps25-ps1, Rps6-ps4, Rps6ka1, Sash3, Scamp2, Selenop, Selplg, Sh2b3, Sh3tc1, Siglech, Sirt7, Slc11a1, Slc12a7, Slc25a45,
Slc29a3, Slc2a5, Slc38a6, Slco2b1, Slco4a1, Spi1, St3gal6, Stab1, Styxl2, Supt20, Susd3, Syce2, Tatdn2, Tbxas1, Tgfb1, Tgfbr1, Tifab, Timm23, Tincr, Tlr1, Tlr13, Tlr7, Tlr9, Tm6sf2, Tmem119,
Tnfaip8l2, Tnfrsf13b, Tnfrsf1b, Tpm3-rs7, Trem2, Trex1, Tyrobp, Ugt1a7c, Unc93b1, Utp23, Uvssa, Vav1, Vsir, Wdfy4, Xlr3a, Zbtb9, Zfp1003, Zfp1007, Zfp454, Zfp661, Zfp710, Zfp82, Zfp935, Zmynd10, Zranb3
